Gene list: K562_Lomustine_100nM_24h
Species: Homo sapiens
Database: Harmonizome dataset Sci-Plex Drug Perturbation Signatures
Description: Lomustine 100nM perturbation in K562 cell line at 24h timepoint (Sci-Plex)
Set type: drug perturbation
Association: gene-drug perturbation associations by differential expression of gene following drug perturbation
Measurement: gene expression by RNA-seq

Increased expression (500):
STXBP5 PRKCB USP32 DIP2B ABL1 CPED1 HBG1 MICU1 ATAD2 ORAI2 NEMF RABGAP1L GMPR THOC2 RPLP0 P4HA1 BCL2L1 KMT2E CD46 COG5 RPS8 STON2 ERBIN NUP160 PRKDC
STK24 MKI67 STIL APTX RNASEH1 RUNX1 FBXL17 STAT5A OPA3 MSN TRIP12 TACC1 RAB10 TPT1 HUWE1 HMGA1 SGMS1 PCSK6 ZBTB20 ARHGAP21 SLTM VDAC2 SORT1 THOC1 RBFOX2
LOC112694756 ACSS2 HNRNPD MYO9B NOL10 EIF3I KAZN RNF24 FYCO1 SRPK2 FBXO42 GDA OSBPL8 USP15 WASF2 TRPM7 RPL13A ZNF106 PDPK1 LMAN1 GCLM MAPK1 OXCT1 BPTF CSNK2A2
ACTR2 ZNF407 ESYT2 KLHL22 USP34 LARP1B CHD4 NQO2 MBD5 ZZZ3 NDUFA10 EHMT1 CNOT4 UBE4B EYA3 PTPRA GPAT3 MICAL2 THRB EXOC4 SERPINA2 ANKRD11 ZYG11A NIPBL SHQ1
PCBD2 NRIP1 UBR5 HIVEP1 PSMB2 PABPC1 NCOA6 ACTG1 MYO1D PNPT1 RPS21 YWHAB CDK19 FLNC ATP6V0A1 MAD1L1 ELF2 XPO6 FBXO11 CSPP1 POM121C KRT8 SESN2 RSF1 HNRNPC
SRRM1 POLA1 UBN1 RPS5 ANKRD10 OSBPL9 CEP350 TBC1D5 DCAKD RBBP6 CLPTM1 KDM2A KHDRBS1 SCLT1 SRRM2 FRS2 EEF2 LMBR1 SPPL2A PPP1R9B NAP1L1 IQGAP2 ST7L ZER1 ILF2
MAPK8IP3 RPL19 ATL2 GSPT1 TNFRSF10A CLEC16A HERC4 SPPL3 DHCR7 KATNBL1 MYL12A DENND1B SPIRE1 NGLY1 TIMM50 TAF2 TKT ACSL4 TPM3 TUBA1B AMBRA1 POTEF RNF115 ZDHHC14 NUP88
PDS5A STIM1 HERC1 MGRN1 SPAG9 HNRNPK DPY19L3 SEC62 HYOU1 CPPED1 CHD1L RACK1 MTA2 CENPB PAFAH1B2 GNAS BABAM2 SMARCA4 IARS2 USP9X ABCC1 ABCC4 ATG2A PPM1E CMC2
SMCHD1 ZNF800 PICALM SNRNP200 DHX29 UBE4A SLC39A11 TMEM245 RDH11 RPS17 SCFD1 PHC3 RBM39 ZNF431 TOP6BL CYTH3 BUD23 RPL23 DDOST KIF13B VPS41 DHX15 PPP2CB PPIG GOLGB1
EIF5B MARCHF3 ADAM17 E2F7 PTPN18 KIAA0232 CRADD VCP RPS6 COA1 TMEM181 IQCB1 UGCG ATG7 VIM KPNB1 MCM5 PJA2 RBM25 ITPR1 UTP20 MRRF GNAQ CNOT6 ANAPC16
METTL15 ITGA5 HNRNPA1 STX18 SCAMP2 SSR1 AHCYL2 RCC1 SFXN1 NUP62CL ZNF37A CTTN LDHA GEN1 AGK SKI CYP20A1 EPB41L2 PPIE DFFA OPHN1 POGLUT3 ILF3 CD58 TRIM13
H3-3B RAD51B CTSH RCOR1 CDK5RAP2 CENPF MIDN ASXL2 HDGFL3 DOT1L TFRC FAM184A SMC5 FLNA CAPZA1 TRIM37 CALM2 YEATS2 BCL9L VAPA BTG1 BLTP2 RPL31 BIN3 UBE2E1
SFPQ GNGT1 SLC39A6 RAB11FIP3 PLCG1 PSEN1 AK1 PRR11 USP3 RPL35A MPZL1 E2F3 MINDY2 RBM19 MGA RPS11 BAZ2A SND1 CCT3 ADIPOR2 KRR1 PHF12 CACYBP CDK6 LIMD1
WRAP73 TMOD1 ITSN2 TAFA2 ZBTB44 KIF2A CEP57L1 SLF1 SMAD2 DOCK6 PPP2R1B RAP1B MAN1A2 CAP1 ATP6V1D SNAP29 SON DPH6 PLA2G12A RPL15 SUSD1 BCAP29 TCF7L2 DCTN5 TRIM56
NSD3 RLF PITHD1 CA8 GCN1 ZC3H18 WWP1 PARP1 UHRF2 AMFR RC3H1 SPATS2 TMEM41A TMF1 ANXA7 FAM120A MATR3 SLC38A1 EPRS1 BRD4 GSTO1 MUSK SP3 GTF2I FXYD5
SNRPD2 ATAD3B ATP1A4 NSUN6 MCF2L2 EVI5 RO60 MED13 PTH2R EML4 DMXL1 MAP4K3 BLVRB MEIOB UBTF NPC1 CD69 UPF2 SECISBP2 KHSRP KRT18 CHCHD2 CUL4A SMARCB1 DNAJC11
NETO2 ZNF638 VPS13B SEMA4B GNA11 GTF2F2 STAT3 TNPO3 ELOVL7 MAU2 ARHGEF12 KIF15 GALNT2 TMEM161B ASPM SART3 ZFPM1 RPN2 MALSU1 RRN3 PIP5K1A TUFM OS9 CAB39 CSDE1
ABI2 RPS4X ZNF266 MECOM ERCC6L2 FARSB COG4 SRFBP1 UGGT1 SEL1L INTS9 NFATC3 GAMT TAF5L RRP12 S100PBP MTIF2 SMYD3 ATM COPS3 ARPP19 KANSL2 HADHA PRPF40A RANGAP1
SIDT2 RPL27A ADNP ASH1L TNKS NUDT3 PPP3CC CES2 UBE2L3 EPS15L1 PLEKHM2 LAMP1 PTPRR PPP1R12B ZNF721 PARD3B ABCC5 PSMD8 EEF1D DENND4C ARHGAP42 NEK7 YJU2B STAU1 KCNH2
SERINC1 SUPT20H GTF2IRD1 SHPRH CUX1 TTC19 ARPC3 CEP128 MZF1 DIP2A AK3 NECTIN2 RPRD1A WDR4 R3HCC1L UBR4 AP3M1 SH3GLB1 RESF1 BRD1 RPL28 CCT8 TM9SF3 ERLIN2 PTBP1

Decreased expression (500):
PRKCA, CDC42BPA, SSBP2, FAF1, ADGRB3, ATXN2, KMT2A, ITFG1, FAM13A, ADAMTS3, SETD2, KANSL1, TIMP1, FGF13, RERE, ANO10, WWC2, PCDH9, NRDC, ARL15, GSE1, TMEM135, GOLGA4, JARID2, TENM1,
MYO18B, BSG, RNF168, BRIP1, PHACTR4, ALDH1A2, VPS13D, STAT5B, CHST11, TRAP1, ANKRD17, BTBD7, LATS1, TTC28, ANK1, DOCK8, SLC25A21, RTN4, DLG1, FHIT, MBNL1, LRBA, KLHDC10, LYRM4, DIAPH1,
MCAM, CDKAL1, XRCC5, EIF4E, CAPN2, TRIM24, ELOF1, SCARB1, ACBD6, MAML2, IMMP2L, ADGRV1, HP1BP3, NCAPG2, ACACA, GPC5, DCAF6, ST6GAL1, ASPH, RPLP1, RALY, RPL7L1, WDR33, LIN28B, KCNQ5,
NMU, FAF2, SFXN5, QKI, SEC31A, PKIB, CDYL, NUP54, PSMA1, NLK, LIN54, PELI1, ACTN4, DNAJC7, DRC8, FNBP4, MIA3, RICTOR, CCDC57, AAK1, HSPA5, ZEB2, PHKB, CALN1, SPIDR,
SNRNP70, NUP107, DYNC1H1, GALNT5, MEIS2, RPS6KC1, ECPAS, STT3A, PHF21A, ZC3HAV1, SETX, RDX, CLIC4, PHTF2, GMEB1, DCAF10, TSC22D2, YES1, CCDC88A, TAF1, EIF4G3, UIMC1, EIF2B3, DARS1, MTHFD1L,
CASP8AP2, PCMTD1, YWHAQ, PPM1G, AP1G1, SBF2, BNIP3L, QRICH1, EPB41, KNL1, PRKAA1, TRAPPC9, UNC13D, MAN1A1, AARS1, SCMH1, DTNBP1, SRBD1, DGLUCY, PRKX, GATAD1, KRIT1, MKLN1, SCFD2, PIBF1,
POLE2, PTP4A2, AGPAT5, KIAA0319L, SEPTIN9, LASP1, CNKSR3, TET1, KIF14, SCN9A, DCHS2, USP14, DGCR2, MED27, BCL2L13, MIB1, TGFBR3, WDHD1, RPRD2, FOXP1, SCAND3, DDX6, RAI1, TAOK1, SIL1,
ASCC3, RFX2, RSRC1, RNGTT, RABEPK, ABI1, DDX17, WDR70, KAT6A, FBXO28, COPA, KSR1, TAF3, TFCP2, EFTUD2, ACBD3, HMMR, UQCC1, NFATC2IP, PSMD2, GPBP1, RPS3, ZDHHC17, TRIM28, FAM13B,
CPEB3, LRRC8B, RAD18, NPAT, MAP3K2, C1orf159, EZH2, NDUFS4, GOLGA2, UBP1, ZC3H4, CSNK1A1, TMED10, BRD10, RAB7A, IMMT, UBR3, LCLAT1, CYTH1, SYNCRIP, ABCF1, MTOR, NDUFS8, HACD3, TTC7B,
GFOD1, SLC25A42, MCM9, RAI14, CFLAR, ODR4, PARD3, TAF12, TMEM43, WNK1, TRIM14, PRR14L, SIPA1L3, SLC27A5, SFTPA2, SH3BP5, TOR1AIP2, NCOA1, TBC1D23, PRRC2B, MFSD11, STRBP, JPT1, AP2B1, DMD,
TRAPPC8, CARD11, IGF2BP2, MTFR1, UBXN7, KDM3B, DHX34, ELOVL5, ZFAND3, CLINT1, METAP1, PRIM2, TPGS2, WDR7, GPBP1L1, MACC1, PDSS1, RARS2, C2CD2, TRNAU1AP, ZNF394, CRKL, MON2, ARPC5L, CEP85L,
SRMS, RPS28, TJP1, MECP2, CCNY, ZNF280B, RPL22, IGF2R, SLC30A9, VOPP1, REPS1, ILRUN, TFR2, ATXN3, NNT, NCOR1, OTUD4, GATAD2A, RANBP9, ACAP2, ARL13B, POLR3E, ADGRE2, EPC2, UBE3A,
TES, SENP1, SRGN, FAM222B, THRAP3, MOB3B, MAST4, NEMP1, GTSF1, TCAIM, TOP2B, NAV1, ACIN1, POC1B, UBE3C, NUP98, RFX7, PLAGL1, HSP90AB1, MRPL52, STX2, SUPT16H, MMS22L, HSCB, ETV6,
TRIM27, NFATC2, RAB5A, RPS6KA3, PCBP2, ESRRB, NCALD, CUL2, C6orf89, ATP6AP1, FANCC, WDR41, YTHDF3, CENPP, MBOAT7, DENND1A, SERTAD2, ZFR, ANGPT1, CEP170, NCAPD2, NUP42, TMEM87A, PSMD4, ZNF3,
MARK2, MAPRE2, NRF1, NASP, KPNA3, RCC1L, SUMF2, RPN1, ZNF609, ZBTB11, DDX46, PCMT1, IPPK, MYSM1, PIP4K2A, KEL, CALU, LRP10, IGF2BP1, ATP13A2, PTPN7, MBD4, RIPK1, ZNF451, ARAP1,
MTREX, KLF3, GMPS, TUG1, MYH9, CNST, NKTR, TUBB, EYS, HDAC8, TGOLN2, BTBD9, STXBP4, EMID1, LIMS1, IARS1, OXR1, NDUFAF2, MASTL, VTI1A, TXLNA, SARS2, AGAP3, CREB1, SLC38A10,
SMARCA2, C6orf62, JUP, TMEM63A, PPP2R2A, SLC38A2, SPATS2L, ARHGAP5, ZCCHC7, NQO1, H2AC6, SLC20A2, NSUN2, SLC39A3, TYW1, MDN1, SPRED1, SSX2IP, CHD6, HADHB, SS18L1, EIF1, G3BP2, ABHD18, HBZ,
ATP2A3, SLC25A25, FOXO3, VCL, TUBB4B, ADGRE5, HOXB3, EXOSC7, PDE4D, CPSF3, RAD51C, BLTP3A, VRK1, AGPAT4, PTK2, TIMM23, ZFX, CDK12, RHPN2, ZNF627, DEPDC5, RYR1, VIRMA, THSD4, AGAP1,
RTN3, ETNK1, MKRN1, BDP1, MESD, USP6NL, TRIM33, FAM178B, EP300, CCDC47, COLGALT2, SERINC5, NAA50, PIK3R4, SNX8, SDC3, USP33, TCF3, CHD3, CEP85, NDUFAF6, CDCP1, ERI3, FKBP15, UBA2,
AP2M1, NUCB2, RUSC2, VEZT, TSPAN5, UBE2G2, DDX1, AFTPH, USP48, REV3L, VKORC1L1, ASXL1, GGA3, USP40, SLC43A3, MEF2D, TERF2, API5, CHD1, RNPEP, ACOD1, AP3B1, RHBDD1, SETD5, SNAPC3
